KLF10 SIRNA PANC1 HUMAN GSE90566 RNASEQ DOWN
Homo sapiens, ChEA3 benchmark signatures

Content: genes that go down after a single transcription factor is knocked out, knocked down or overexpressed (GEO study)

Genes (254):
ATP5F1B PFN1 NF2 CDC20 RPL41 MT-ND4 LDLR EIF4A1 PLEKHG2 CLIC1 TRMT112 MT-CO2 ACTN4 ANTXR1 AXL PYGL TGOLN2 ETS2 DRAP1 TRIM28 HACD2 SNRNP200 ITGB1 INSIG1 DCAF6
MACF1 AP2B1 IRF2BP2 ITGB5 TMSB10 HP1BP3 RAN MT-CO3 MYOF TLE5 CS TUBA1B PSMC4 ZNF302 MSN FLOT1 FBXO27 LMNB2 LRRK1 SEMA4B AHNAK CDC42EP3 TAF10 LTBP2 RPS25
ARPC1A SLC22A5 SPDL1 PSME4 RSU1 SRPRA TIMM50 RPS16 SLC4A7 PRRC2A CDCP1 FLNA MT-CO1 HUWE1 CD44 SPATS2L H1-0 UBE2S COL5A2 NAP1L1 ANXA2 CDC42BPB NELFE SH3KBP1 RNF213
PLS3 OAZ1 HIF1A XRCC6 CHD6 VIM CSE1L PLBD2 CFL1 MDH2 DDAH1 CCNB1 SLC7A1 CALM3 RPL36AL TFRC PTMA NOMO1 LDHA EIF5A CEP20 UACA BASP1 UAP1 OSBPL10
HMGA1 RNASE1 ECH1 CORO1C FGF23 SQSTM1 TAGLN2 PTP4A2 TMSB4X PTMS CD68 LRRFIP1 MBNL1 MYADM IQGAP1 ELOVL5 MYO1E VCL AHNAK2 PHLDA1 HNRNPA3 GAPDH MALL F2RL1 RPS2
DHCR24 ARL2 GNAI2 HIPK2 HMGB3 CTTN AZIN1 RTN4 ARF6 PKM MTRNR2L12 KCNMA1 YES1 FDPS COTL1 RPL13A PFN2 UBAP2 ACLY HMGCR ACTN1 SPINT2 BUB1 MTND1P23 BAG6
MTRNR2L6 HMMR PPIA CFL2 RNASE12 TAPBP CAV1 MTRNR2L1 PRKAR1A FKBP1A MYLK IDS TMBIM6 RACGAP1 LCMT2 STAT3 PABPC1 NAA50 PGAM4 RAB7A TBCB CAPNS1 SFXN1 CHD3 ANKRD28
ENO1 NT5E ANXA11 OGDH EIF5AL1 PRPF8 SSU72 NUCKS1 TUBB4B STEAP3 TUBA1C HNRNPK PRC1 RHOQ ARL4C DHCR7 SBF2 PBX2P1 NCAPD2 CKS1B SINHCAFP3 IRAK1 KIFBP PRR13 CD59
MAP1B HMGB1 TUBB2A ACTB EHD4 AKT2 PTPN14 DOCK7 EIF3K PAF1 HACD3 ANPEP PEG10 FADS1 TM4SF1 CAPN2 HSPB1 FOSL1 TPM3 DDX1 IMPDH2 SQLE CAT RAI14 PPP1CC
KIF20A KAT7 RPL12 DAG1 GJD3 SAMD4B ARHGAP29 KIF20B PFKP FADS2 MTATP6P1 IFITM3 ELOA ALDOA CAVIN1 MT2A LGALS1 KIF1A HMGB2 MT-ATP6 FBL RAB31 ANLN DKK1 JPT2
LMNA RPL19 CEP55 TUBB3
